Organism: Mus musculus
Source: Enrichr library RNAseq Automatic GEO Signatures Mouse
Set type: genes differentially expressed between conditions of a GEO RNA-seq study

Up-regulated or higher (250):
A630001G21Rik, Abcd1, Adap1, Adora2a, Aff3, Akap12, Anxa2, Ap1s3, Ap5z1, Apaf1, Arel1, Arhgap4, Arhgap45, Arhgap9, Arhgef3, Armc3, Asap1, Atg16l2, Atg9a, Atp13a2, Atp2b4, Atp8b4, Atxn1, Bak1, Bambi-ps1,
Batf, BC021614, BC094916, Btla, Camk2d, Camk4, Carmil2, Casp1, Casp3, Casp4, Cblb, Ccdc125, Ccdc50, Cd22, Cd27, Cd28, Cd44, Cd86, Cdc25b, Cep19, Cep250, Cep95, Cep97, Cert1, Chfr,
Clec2d, Clk2, Clk4, Cln3, Cntrl, Cobll1, Cog4, Coro7, Cpm, Crtam, Ctla4, Dapl1, Dck, Dcph1, Dcxr, Dennd1c, Dera, Dgkz, Dhx57, Dhx58, Dnah8, Dtx3, Dus2, Dynlt1b, E2f2,
Eea1, Egr2, Ehbp1l1, Eif2ak2, Epsti1, Erbb3, Fbxw17, Fcho1, Fhod1, Gabbr1, Rgs16, Gimap7, Gm13237, Gm14648, Gm15583, Gm8369, Gmfg, Gng2, Gnpda1, Gnptab, Gtpbp2, Gucy2e, Gvin-ps6, Gyg1, Hbs1l,
Ppox, Hdac10, Heg1, Hmgb2, Hmgcr, Icos, Ifi209, Ifi27l2a, Ift80, Ikzf2, Il3ra, Ildr1, Inpp1, Inpp5f, Ipcef1, Irag2, Irf4, Isg20, Itga6, Itgb1, Izumo1r, Ksr1, Lax1, Lims1, Lrp10,
Man2b1, Manba, Map3k5, Map4k2, Mapk11, Marf1, Mboat1, Mospd3, Ms4a4c, Mtfmt, Mx1, Mxd4, Myb, Myo1c, Myo1g, Narf, Ncoa7, Nek7, Neurl3, Niban1, Nlrc5, Nlrx1, Nsd2, Nsmaf, Nxpe3,
Id3, P2rx7, Pbx2, Pecam1, Pgap1, Pgghg, Pglyrp1, Phf11b, Phtf1, Pitpnm1, Pkp3, Plcb2, Plcl1, Pld2, Plekhb2, Plxnc1, Pml, Polg, Polm, Pou2af1, Pou2f2, Ppp6r2, Prpf39, Prr13, Psen2,
Tep1, Ptms, Ptpn7, Tns1, Rab43, Rap1a, Rasa1, Rasgef1a, Rasgrp2, Rbm5, Rgl2, Rgs3, Rin3, Rinl, Rnf19a, RP23-41B18.5, Rpl10-ps6, Rps6kb2, Rundc3a, Sbf1, Serpinb6b, Sh3bgrl, Sh3glb2, Slamf6, Slc25a24,
Slc28a2b, Slc2a4rg-ps, Slc4a7, Slc66a3, Smc4, Smim24, Snn, Sntb1, Sntb2, Snx25, Xdh, Spry1, Srrt, Ssh1, Stap1, Stat2, Stk39, Syne3, Synj1, Sypl1, Syt11, Tbx6, Tcirg1, Tm6sf1, Tmc6,
Tnfrsf13b, Tox, Traf1, Trim59, Trp53inp1, Trpv2, Tspan32, Tstd3, Ttc39b, Tyk2, Uba7, Ubash3b, Ulk3, Unc119, Unc119b, Usp38, Wdr81, Zc3h12d, Zfp821, Zfp827, Zfp831, Zfp839, Zfpm1, Zmym3, Zswim8

Down-regulated or lower (250):
1700025G04Rik, Abca1, Abhd14a, Abhd15, Ccr9, Actn2, Acvrl1, Adgrg3, Adrb2, Afap1, Afg2a, Ahcy, Ahcyl, AI606181, Amigo2, Ampd1, App, Arl2, Arl4c, Atn1, Atp1a1, Atp1b1, Aven, AW822252, Bbc3,
Bcl2, Btbd19, Bysl, C1qbp, Cad, Ccdc85b, Ccl5, Ccnd3, Cd40lg, Cd7, Cdk6, Cdt1, Cercam, Cish, Cltb, Cnga1, Cnn3, Coro2a, Csnk1e, Cx3cr1, Cxcr4, Cxcr6, Dennd3, Dennd5a, Dnajb2,
Dph6, Drc1, Dtx1, Eef1g, Eeig2, Egln3, Ehd1, Eng, Enpp4, Epop, Exosc6, Fbl, Foxred2, Garin3, Gga2, Ggt5, Gid4, Gm10163, Gm12185, Gm12918, Gm4366, Gm45234, Gm8355, Gm9794, Gprasp1,
Gstcd, Gsto1, Gtf2ird1, Gzma, H2aj, Heatr5a, Hs6st1, Hsp90ab1, Hspbp1, Id2, Ifngr2, Ifrd1, Igfbp4, Ighd, Il12rb2, Il2ra, Il6ra, Il7r, Impdh2, Ipo4, Irf2bp2, Itga1, Itgae, Itpr1, Jaml,
Kctd12, Kdm6b, Klf11, Klf2, Klra9, Klre1, Kras, Lamc1, Ldhb, Lmnb2, Lmo4, Lrrc75b, Ltv1, Luzp1, Ly6k, Macrod1, Mettl1, Mical3, Mif, Mllt1, Mrpl38, mt-Nd2, Mthfd1, Mtss1, Mturn,
Mylip, N4bp3, Nacc2, Ncf1, Ndc1, Ndrg1, Nedd4, Neto2, Nhsl2, Nme4, Myc, Nop58, Npm3, Nr1d1, Nr1d2, Otud1, P4ha1, Pacs2, Padi2, Pdlim4, Pdzd4, Ggt1, Phb1, Pja1, Plac8,
Plaur, Plcg2, Plekha6, Plekho1, Pltp, Pmepa1, Pole4, Polr1b, Ppp1r14b, Pprc1, Prag1, Prdx6, Prmt2ip, Prrt1, Ptges3, Ptk2, Ptma, Ptpn14, Pxylp1, Rab6b, Rabac1, Ramp1, Rcn3, Rfx2, Rnaset2a,
Rnf130, Rora, RP24-560O24.2, Rpl12, Rpl13, Rpl14, Rpl14-ps1, Rpl36a, Rps19, Rps2, Rps29, Rps4x, Rps8, Rragd, Rras2, Rrp9, Rrs1, S1pr5, Sac3d1, Scamp4, Scand1, Scart1, Scart2, Sema4b, Sema4f,
Septin8, Sgf29, Sh3bp5, Slc16a10, Slc16a5, Slc25a23, Slc27a4, Slc49a4, Slc7a5, Slco3a1, Smad7, Smyd2, Snrpf, Socs1, Socs3, Sorcs2, Spint2, Srm, Stip1, Stx2, Tfap4, Tgfbr3, Them6, Timm8a1, Tle1,
Tmem109, Tmx4, Tnfsf10, Tpt1, Treml2, Treml6, Trim30c, Tsc22d1, Tsc22d3, Tuba1a, Tuba1b, Tuba1c, Tuba4a, Tubb2a, Tubb3, Tubb4b, Tubb5, Ube3d, Uck2, Ung, Vat1, Zcwpw1, Zeb2, Zfp683, Znrf3

Gene set: Tolerogenic Lymphocytes Erythrocyte-Targeted Antigen GSE98590 1
Study: GSE98590
